# CPC019 MCF7 24H-BRD-K62818989-10.0

Organism: Homo sapiens
Source: Enrichr library LINCS L1000 Chem Pert
Set type: genes differentially expressed after treatment with a drug or compound
Resource: https://clue.io/

Up-regulated or higher (106):
- ABCA6 (ATP binding cassette subfamily A member 6)
- ABCF2 (ATP binding cassette subfamily F member 2)
- ACHE (acetylcholinesterase (Yt blood group))
- ADAR (adenosine deaminase RNA specific)
- ADARB1 (adenosine deaminase RNA specific B1)
- ADCYAP1 (adenylate cyclase activating polypeptide 1)
- ADH5 (alcohol dehydrogenase 5 (class III), chi polypeptide)
- AK2 (adenylate kinase 2)
- AKIRIN2-AS1
- AKR1C3 (aldo-keto reductase family 1 member C3)
- ALPG (alkaline phosphatase, germ cell)
- ALPK3 (alpha kinase 3)
- AP1S1 (adaptor related protein complex 1 subunit sigma 1)
- APEH (acylaminoacyl-peptide hydrolase)
- ARHGAP19 (Rho GTPase activating protein 19)
- ARHGAP22 (Rho GTPase activating protein 22)
- ARID4B (AT-rich interaction domain 4B)
- ASPM (assembly factor for spindle microtubules)
- ATP6V0A1 (ATPase H+ transporting V0 subunit a1)
- ATP6V0E1 (ATPase H+ transporting V0 subunit e1)
- ATXN10 (ataxin 10)
- ATXN2L (ataxin 2 like)
- BAX (BCL2 associated X, apoptosis regulator)
- BBX (BBX high mobility group box domain containing)
- BMP3 (bone morphogenetic protein 3)
- BNIP3 (BCL2 interacting protein 3)
- BRD3OS (BRD3 opposite strand)
- CACYBP (calcyclin binding protein)
- CAPRIN1 (cell cycle associated protein 1)
- CASP10 (caspase 10)
- CCDC144A (coiled-coil domain containing 144A)
- CCL19 (C-C motif chemokine ligand 19)
- CCNA2 (cyclin A2)
- CDC20 (cell division cycle 20)
- CEBPD (CCAAT enhancer binding protein delta)
- CEP68 (centrosomal protein 68)
- CFH (complement factor H)
- CGREF1 (cell growth regulator with EF-hand domain 1)
- CHRNA2 (cholinergic receptor nicotinic alpha 2 subunit)
- CLN5 (CLN5 lysosomal BMP synthase)
- CLU (clusterin)
- CNDP2 (carnosine dipeptidase 2)
- COL10A1 (collagen type X alpha 1 chain)
- COPS7B (COP9 signalosome subunit 7B)
- COPS8 (COP9 signalosome subunit 8)
- CPNE6 (copine 6)
- CREB1 (cAMP responsive element binding protein 1)
- CSF2RA (colony stimulating factor 2 receptor subunit alpha)
- CYP4F11 (cytochrome P450 family 4 subfamily F member 11)
- DBP (D-box binding PAR bZIP transcription factor)
- DENR (density regulated re-initiation and release factor)
- DICER1 (dicer 1, ribonuclease III)
- DKFZP434A062 (uncharacterized LOC26102)
- DPM2 (dolichyl-phosphate mannosyltransferase subunit 2, regulatory)
- DPT (dermatopontin)
- DRD1 (dopamine receptor D1)
- DUSP22 (dual specificity phosphatase 22)
- DYNC1LI2 (dynein cytoplasmic 1 light intermediate chain 2)
- ECH1 (enoyl-CoA hydratase 1)
- EIF1AX (eukaryotic translation initiation factor 1A X-linked)
- ENSA (endosulfine alpha)
- ETF1 (eukaryotic translation termination factor 1)
- FBXO24 (F-box protein 24)
- FGFR4 (fibroblast growth factor receptor 4)
- GAPDH (glyceraldehyde-3-phosphate dehydrogenase)
- GHR (growth hormone receptor)
- GNG5 (G protein subunit gamma 5)
- GPD2 (glycerol-3-phosphate dehydrogenase 2)
- GTPBP8 (GTP binding protein 8)
- H2AX (H2A.X variant histone)
- HAVCR1 (hepatitis A virus cellular receptor 1)
- HHEX (hematopoietically expressed homeobox)
- HSP90B1 (heat shock protein 90 beta family member 1)
- ICAM3 (intercellular adhesion molecule 3)
- ID4 (inhibitor of DNA binding 4)
- IGF1R (insulin like growth factor 1 receptor)
- IMPG1 (interphotoreceptor matrix proteoglycan 1)
- INVS (inversin)
- ITGA2 (integrin subunit alpha 2)
- JAG2 (jagged canonical Notch ligand 2)
- KCNAB1 (potassium voltage-gated channel subfamily A regulatory beta subunit 1)
- KLF3-AS1 (KLF3 antisense RNA 1)
- LHFPL6 (LHFPL tetraspan subfamily member 6)
- LOX (lysyl oxidase)
- MIA2 (MIA SH3 domain ER export factor 2)
- MRPL15 (mitochondrial ribosomal protein L15)
- NR0B1 (nuclear receptor subfamily 0 group B member 1)
- NR0B2 (nuclear receptor subfamily 0 group B member 2)
- NR4A3 (nuclear receptor subfamily 4 group A member 3)
- NRF1 (nuclear respiratory factor 1)
- PMM2 (phosphomannomutase 2)
- PNLIPRP2 (pancreatic lipase related protein 2 (gene/pseudogene))
- POGLUT2 (protein O-glucosyltransferase 2)
- PPIL2 (peptidylprolyl isomerase like 2)
- PRKCI (protein kinase C iota)
- PRR14 (proline rich 14)
- PSMC6 (proteasome 26S subunit, ATPase 6)
- PTK2B (protein tyrosine kinase 2 beta)
- PTPRO (protein tyrosine phosphatase receptor type O)
- RBM6 (RNA binding motif protein 6)
- SHC1 (SHC adaptor protein 1)
- SNX6 (sorting nexin 6)
- SYTL2 (synaptotagmin like 2)
- TTC23 (tetratricopeptide repeat domain 23)
- UGT8 (UDP glycosyltransferase 8)
- ZC3H7B (zinc finger CCCH-type containing 7B)

Down-regulated or lower (36):
- JMJD6 (jumonji domain containing 6, arginine demethylase and lysine hydroxylase)
- CNOT4 (CCR4-NOT transcription complex subunit 4)
- ASGR2 (asialoglycoprotein receptor 2)
- KLHL35 (kelch like family member 35)
- EED (embryonic ectoderm development)
- ARHGAP28 (Rho GTPase activating protein 28)
- PCM1 (pericentriolar material 1)
- IARS2 (isoleucyl-tRNA synthetase 2, mitochondrial)
- IGFBP3 (insulin like growth factor binding protein 3)
- ALOX12 (arachidonate 12-lipoxygenase, 12S type)
- CDHR5 (cadherin related family member 5)
- ADGRE3 (adhesion G protein-coupled receptor E3)
- STAT5B (signal transducer and activator of transcription 5B)
- TGFBR2 (transforming growth factor beta receptor 2)
- FBXO28 (F-box protein 28)
- ACTR5 (actin related protein 5)
- RPS6 (ribosomal protein S6)
- INPP1 (inositol polyphosphate-1-phosphatase)
- IFNA2 (interferon alpha 2)
- SMYD3 (SET and MYND domain containing 3)
- DDOST (dolichyl-diphosphooligosaccharide--protein glycosyltransferase non-catalytic subunit)
- DUSP4 (dual specificity phosphatase 4)
- MRPL19 (mitochondrial ribosomal protein L19)
- EIF4EBP1 (eukaryotic translation initiation factor 4E binding protein 1)
- CD40 (CD40 molecule)
- GFI1B (growth factor independent 1B transcriptional repressor)
- ATN1 (atrophin 1)
- YRDC (yrdC N6-threonylcarbamoyltransferase domain containing)
- AP1M2 (adaptor related protein complex 1 subunit mu 2)
- C8orf44 (chromosome 8 putative open reading frame 44)
- CACNG2 (calcium voltage-gated channel auxiliary subunit gamma 2)
- ANXA3 (annexin A3)
- ANXA5 (annexin A5)
- CD3G (CD3 gamma subunit of T-cell receptor complex)
- ATP6V1D (ATPase H+ transporting V1 subunit D)
- GPR135 (G protein-coupled receptor 135)
